Organism: Homo sapiens
Source: Harmonizome dataset NIBR DRUG-seq U2OS MoA Box Gene Expression Profiles
Set type: drug perturbation
Association: gene-drug perturbation associations by differential expression of gene following drug perturbation
Measurement: gene expression by RNA-seq

Increased expression (23):
TIMM8B RPL36A-HNRNPH2 UBB ELOB C19orf33 LGALS1 RPL11 NDUFB7 BOLA2B EEF1D RUVBL2 CDC20 PSMB6 MZT2A GADD45GIP1 RPS5 KRT18 RPL35 LMNA MICOS13 RPS14 RPS3 S100A9

Decreased expression (7):
- ZNRF1 (zinc and ring finger 1)
- UBQLN1 (ubiquilin 1)
- PPARA (peroxisome proliferator activated receptor alpha)
- RSPRY1 (ring finger and SPRY domain containing 1)
- RNF19B (ring finger protein 19B)
- PACRGL (parkin coregulated like)
- YTHDF3 (YTH N6-methyladenosine RNA binding protein F3)

Gene set: AD-20-YO14_0.1uM
Dose=0.1uM, Ars-1620 targeting KRAS (Novartis, 137003167)
Link: https://pubchem.ncbi.nlm.nih.gov/compound/137003167
